# CPC006 JHUEM2 6H-piplartine-10.0

Organism: Homo sapiens
Source: Enrichr library LINCS L1000 Chem Pert
Set type: genes differentially expressed after treatment with a drug or compound
Resource: https://clue.io/

Up-regulated or higher (77):
- KHDRBS3 (KH RNA binding domain containing, signal transduction associated 3)
- CD44 (CD44 molecule (IN blood group))
- ZNF329 (zinc finger protein 329)
- TBC1D1 (TBC1 domain family member 1)
- HCRT (hypocretin neuropeptide precursor)
- SYT11 (synaptotagmin 11)
- IMPDH1 (inosine monophosphate dehydrogenase 1)
- KLHL21 (kelch like family member 21)
- NPM1 (nucleophosmin 1)
- IRS4 (insulin receptor substrate 4)
- HSP90B1 (heat shock protein 90 beta family member 1)
- GAR1 (GAR1 ribonucleoprotein)
- COL4A3 (collagen type IV alpha 3 chain)
- ADH5 (alcohol dehydrogenase 5 (class III), chi polypeptide)
- HUS1 (HUS1 checkpoint clamp component)
- IFI44L (interferon induced protein 44 like)
- KCNMA1 (potassium calcium-activated channel subfamily M alpha 1)
- KLHL26 (kelch like family member 26)
- ELK4 (ETS transcription factor ELK4)
- CORO1A (coronin 1A)
- WASHC3 (WASH complex subunit 3)
- KAT7 (lysine acetyltransferase 7)
- NBR1 (NBR1 autophagy cargo receptor)
- APAF1 (apoptotic peptidase activating factor 1)
- ARIH1 (ariadne RBR E3 ubiquitin protein ligase 1)
- XPO7 (exportin 7)
- BIRC5 (baculoviral IAP repeat containing 5)
- C5 (complement C5)
- DMWD (DM1 locus, WD repeat containing)
- BMP10 (bone morphogenetic protein 10)
- FRMPD1 (FERM and PDZ domain containing 1)
- KCNQ2 (potassium voltage-gated channel subfamily Q member 2)
- PRY (PTPN13 like Y-linked)
- SYTL2 (synaptotagmin like 2)
- ATP6V1D (ATPase H+ transporting V1 subunit D)
- PHKA1 (phosphorylase kinase regulatory subunit alpha 1)
- EPOR (erythropoietin receptor)
- MSX1 (msh homeobox 1)
- ADARB1 (adenosine deaminase RNA specific B1)
- DSP (desmoplakin)
- CEBPD (CCAAT enhancer binding protein delta)
- CLDN15 (claudin 15)
- AURKA (aurora kinase A)
- ATP6V1E1 (ATPase H+ transporting V1 subunit E1)
- CCL17 (C-C motif chemokine ligand 17)
- NRXN3 (neurexin 3)
- CYP51A1 (cytochrome P450 family 51 subfamily A member 1)
- ATP5MJ (ATP synthase membrane subunit j)
- NR0B1 (nuclear receptor subfamily 0 group B member 1)
- HTR5A (5-hydroxytryptamine receptor 5A)
- NR0B2 (nuclear receptor subfamily 0 group B member 2)
- MPP3 (MAGUK p55 scaffold protein 3)
- PAX8 (paired box 8)
- PTK2B (protein tyrosine kinase 2 beta)
- HUNK (hormonally up-regulated Neu-associated kinase)
- EZH2 (enhancer of zeste 2 polycomb repressive complex 2 subunit)
- NRIP3 (nuclear receptor interacting protein 3)
- MEIS3P1 (Meis homeobox 3 pseudogene 1)
- BAG3 (BAG cochaperone 3)
- ZNF10 (zinc finger protein 10)
- LMX1B (LIM homeobox transcription factor 1 beta)
- TRIM13 (tripartite motif containing 13)
- CDH3 (cadherin 3)
- CTBP2 (C-terminal binding protein 2)
- VEGFA (vascular endothelial growth factor A)
- ANK1 (ankyrin 1)
- FERMT2 (FERM domain containing kindlin 2)
- ITGB4 (integrin subunit beta 4)
- E2F3 (E2F transcription factor 3)
- PTPN21 (protein tyrosine phosphatase non-receptor type 21)
- AASS (aminoadipate-semialdehyde synthase)
- KATNA1 (katanin catalytic subunit A1)
- LAP3 (leucine aminopeptidase 3)
- ERG (ETS transcription factor ERG)
- DICER1 (dicer 1, ribonuclease III)
- ATP2B3 (ATPase plasma membrane Ca2+ transporting 3)
- IL22RA1 (interleukin 22 receptor subunit alpha 1)

Down-regulated or lower (58):
- ADGRB3 (adhesion G protein-coupled receptor B3)
- AGPAT3 (1-acylglycerol-3-phosphate O-acyltransferase 3)
- AGPAT4 (1-acylglycerol-3-phosphate O-acyltransferase 4)
- ALAS1 (5'-aminolevulinate synthase 1)
- ALDH9A1 (aldehyde dehydrogenase 9 family member A1)
- ALDOA (aldolase, fructose-bisphosphate A)
- ALOXE3 (arachidonate epidermal lipoxygenase 3)
- ANKRD12 (ankyrin repeat domain 12)
- ARHGAP26 (Rho GTPase activating protein 26)
- ARID3B (AT-rich interaction domain 3B)
- BAX (BCL2 associated X, apoptosis regulator)
- BNC2 (basonuclin zinc finger protein 2)
- CACNA1F (calcium voltage-gated channel subunit alpha1 F)
- CACYBP (calcyclin binding protein)
- CAPN10 (calpain 10)
- CASKIN2 (CASK interacting protein 2)
- CCDC40 (coiled-coil domain 40 molecular ruler complex subunit)
- CD300A (CD300a molecule)
- CEP83 (centrosomal protein 83)
- CEP97 (centrosomal protein 97)
- CHKA (choline kinase alpha)
- CHMP7 (charged multivesicular body protein 7)
- CIB2 (calcium and integrin binding family member 2)
- CLEC1B (C-type lectin domain family 1 member B)
- CLEC4M (C-type lectin domain family 4 member M)
- CLN3 (CLN3 lysosomal/endosomal transmembrane protein, battenin)
- CLOCK (clock circadian regulator)
- CLPP (caseinolytic mitochondrial matrix peptidase proteolytic subunit)
- CNTNAP1 (contactin associated protein 1)
- CYB5B (cytochrome b5 type B)
- CYP2A7 (cytochrome P450 family 2 subfamily A member 7)
- DCAF6 (DDB1 and CUL4 associated factor 6)
- DCAF7 (DDB1 and CUL4 associated factor 7)
- DNAJC2 (DnaJ heat shock protein family (Hsp40) member C2)
- DNAJC22 (DnaJ heat shock protein family (Hsp40) member C22)
- DPY19L2P2 (DPY19L2 pseudogene 2)
- DUSP3 (dual specificity phosphatase 3)
- EP300 (EP300 lysine acetyltransferase)
- EVA1B (eva-1 homolog B)
- FAM163A (family with sequence similarity 163 member A)
- GNL3L (G protein nucleolar 3 like)
- GRB10 (growth factor receptor bound protein 10)
- HMGN4 (high mobility group nucleosomal binding domain 4)
- KIAA0753 (KIAA0753)
- LDB3 (LIM domain binding 3)
- NCR1 (natural cytotoxicity triggering receptor 1)
- PIN1P1 (peptidylprolyl cis/trans isomerase, NIMA-interacting 1 pseudogene 1)
- POLG2 (DNA polymerase gamma 2, accessory subunit)
- PPP2R5D (protein phosphatase 2 regulatory subunit B'delta)
- QTMAN (queuosine-tRNA mannosyltransferase)
- RAB11FIP2 (RAB11 family interacting protein 2)
- REX1BD (required for excision 1-B domain containing)
- SPAG7 (sperm associated antigen 7)
- STAT3 (signal transducer and activator of transcription 3)
- TBPL1 (TATA-box binding protein like 1)
- TGFBR2 (transforming growth factor beta receptor 2)
- TMEM258 (transmembrane protein 258)
- ZNF862 (zinc finger protein 862)
